# GSE190384,GSE190386 6 V 8 FULVESTRANT HUMAN

Organism: Homo sapiens
Source: Enrichr library RummaGEO DrugPerturbations 2025
Set type: genes differentially expressed after treatment with a drug or compound
Resource: https://rummageo.com/

Up-regulated or higher (1134):
AAAS, AAGAB, AAMP, AARS1, AATF, ABCC10, ABCD1, ABHD17A, ABHD3, ACAA1, ACACA, ACIN1, ACP2, ACTG1, ACTN1, ACTN4, ACTR6, ADAMTSL3, ADCK2, ADGRA3, ADGRB2, ADGRL1, ADI1, ADPRS, AGO1,
AGO3, AGO4, AGR2, AHNAK, AJUBA, AK1, AK2, AKAP17A, AKT1, ALDH3A2, ALDH4A1, ALKBH4, AMDHD2, ANAPC16, ANP32B, ANXA2, AP1M1, AP1S1, AP3D1, APEH, APLP2, APOOL, APP, APPBP2, AREG,
ARFGEF3, ARHGAP5, ARID4A, ARL8B, ARMC1, ARMC6, ARPC3, ARPC5L, ARRB2, ASAP1, ASAP2, ASF1B, ASMTL, ASPH, ATAD3B, ATF4, ATM, ATP2A3, ATP5F1B, ATP5IF1, ATP5PD, ATP5PO, ATP6AP2, ATP6V1G1, ATP7A,
ATXN2L, AUNIP, AZIN2, B4GALNT3, BAZ1A, BAZ1B, BCAS3, BCKDHA, BCL9L, BCOR, BECN1, BET1, BHLHE40, BICDL1, BLOC1S3, BLTP2, BMAL2, BMPR2, BNIP3L, BOP1, BRIP1, BRPF3, BSDC1, BTBD2, BTG1,
BTRC, BUD23, C12orf57, C12orf75, C14orf119, C1orf216, C22orf39, C6orf47, C6orf89, C7orf25, C9orf152, CA12, CABLES1, CACNA1H, CACNG4, CACUL1, CALM1, CALM2, CANT1, CAPNS1, CARM1, CASC3, CASD1, CATIP, CBFB,
CBX3, CBX6, CCAR2, CCDC14, CCDC150, CCDC22, CCDC28B, CCDC47, CCDC77, CCNB1IP1, CCNB2, CCNI, CCPG1, CD164, CD2BP2, CD63, CD81, CD99, CDC27, CDC42BPB, CDC42EP4, CDC50A, CDH24, CDIPT, CDK11A,
CDK16, CDKN3, CDPF1, CENPE, CENPI, CENPN, CEP78, CEP95, CERCAM, CETN2, CFLAR, CGRRF1, CHD3, CHD4, CHD6, CHMP1B, CHMP4B, CHMP7, CHTF8, CINP, CISD3, CLASRP, CLDN3, CLIC1, CLNS1A,
CLPP, CLPX, CLSPN, CLSTN1, CLTB, CLUH, CMTR1, CNOT2, CNTROB, COMMD8, COPG2, COX5A, COX5B, CPNE1, CRK, CRTC1, CS, CSNK1D, CSNK1E, CSNK2B, CSPP1, CTDNEP1, CTDP1, CTNNBL1, CTPS2,
CTSA, CTXN1, CXorf38, CXXC4, CYB561, CYB5A, CYBA, CYP26B1, CYRIB, DAB2IP, DAG1, DAND5, DCAF12, DCAF5, DCTN5, DDX17, DDX28, DDX42, DDX5, DDX6, DECR1, DEMA1, DGKH, DHDDS, DHX8,
DIAPH3, DKC1, DLGAP3, DLX3, DMAC2, DNAJA1, DNAJC4, DNAJC8, DNM2, DOCK6, DOLPP1, DPEP3, DPY19L4, DSG2, DTNA, DUS2, DUSP3, DYNC1H1, DYNC2I2, DYNLRB1, DYRK1A, E2F4, E2F5, EAPP, EEF1A1,
EEF1D, EEF2, EFEMP1, EFTUD2, EIF1AX, EIF3C, EIF3E, EIF3I, EIF3L, EIF4A1, EIF4B, EIF5, EIF5AL1, ELAC2, ELAVL1, ELOC, ELOF1, ELP2, EOGT, EPB41, EPB41L4B, EPHA8, EPHB2, EPN3, EPOP,
EPPK1, ERBB2, ERBB3, ERCC1, ERCC2, ERH, ERN1, ERO1A, ERP44, ESD, ESPL1, ESRP1, EVA1B, EXOC7, EXOSC5, EYA3, FAABTP, FAAP100, FABP3, FAM110B, FAM117A, FAM120B, FAM171A2, FAM193A, FAM217B,
FAM219B, FAM76A, FAM91A1, FANCE, FANCL, FBRS, FBXL14, FBXL19, FBXO21, FBXO6, FBXW8, FEM1B, FGF7, FKBP4, FKBP8, FKTN, FLNA, FLOT1, FLOT2, FNDC10, FNDC3A, FNDC5, FOCAD, FOXA1, FOXK2,
FOXP3, FOXRED2, FUCA1, FZR1, G2E3, GABARAP, GADD45GIP1, GALK1, GALNT1, GAREM1, GARS1, GATAD2A, GCH1, GEMIN7, GEMIN8, GET1, GET3, GJD3, GLE1, GMEB1, GMFB, GMPR2, GNA11, GNA13, GNAI2,
GNGT1, GNPDA1, GOLGA1, GOSR1, GOSR2, GPALPP1, GPC6, GRAMD1A, GREB1, GRHL3, GRHPR, GRID1, GRN, GTF2A2, GTF2F1, GTF2H1, GTF2I, GTF3C3, GTPBP1, GTPBP8, H6PD, HACD2, HACD3, HADHB, HAS2,
HDAC1, HDAC2, HERPUD2, HEXIM1, HIBADH, HIP1R, HLA-A, HMBS, HMG20B, HMGA1, HMGN1, HNF4G, HNRNPH1, HNRNPH2, HNRNPK, HNRNPL, HNRNPUL1, HOMER2, HOMEZ, HPCA, HPS5, HPS6, HR, HSD17B10, HSF1,
HSP90B1, HSPB8, HUWE1, HYOU1, ID2, ID3, IDE, IDH3G, IDS, IER5L, IFI6, IFIT5, IGF1R, IGFBP4, IGFL4, ILF3, ILRUN, IMPDH2, INO80C, INO80E, INTS2, IQCC, IRS2, ISOC2, ITGA7,
ITGAE, ITGB1BP1, ITGB4, ITM2C, JADE3, JOSD2, JPT1, JUND, KANK2, KAZALD1, KBTBD6, KCNJ11, KCNK6, KCTD15, KCTD5, KDELR3, KDM5C, KHDRBS1, KHSRP, KIAA0319L, KICS2, KIDINS220, KIF18B, KIF1C, KIF22,
KMT5A, KPNA4, KPNA6, KPNB1, KRT19, LAGE3, LAPTM4B, LASP1, LDB2, LDHA, LEMD3, LEO1, LMNB2, LMTK2, LOC102724560, LOC112694756, LONP1, LPIN1, LPIN2, LRP10, LRP3, LRRC61, LRRC8A, LRWD1, LSM10,
LSM12, LSM14A, LSM14B, LSM2, LSR, LUC7L2, LZTS2, M6PR, MAGED1, MAL2, MAN1B1, MAN1C1, MAN2B1, MAP2K2, MAP2K7, MAP7D1, MAPK1IP1L, MARCHF10, MARCHF9, MARCKS, MAZ, MBOAT2, MBOAT7, MBTPS2, MCM6,
MDP1, MEAF6, MECR, MED13L, MED14, MED18, MED24, MED4, METAP2, METRNL, METTL21A, MFSD1, MGAT4B, MGST1, MIB2, MICOS13, MID1IP1, MIF4GD, MIPOL1, MKLN1, MLLT1, MMEL1, MNMIP1, MOGAT1, MPC1,
MPLKIP, MPP4, MRC2, MREG, MROH1, MROH6, MRPL12, MRPL13, MRPL38, MRPL58, MRPS15, MRPS16, MRPS22, MRPS35, MRPS7, MRRF, MSL1, MTA1, MTCL1, MTDH, MTFR1, MTHFD1L, MTPN, MYBBP1A, MYH14,
MYL6, MYO1E, MYO5A, NAA10, NAA16, NACA, NACC1, NADK, NADSYN1, NAGPA, NAPG, NAT14, NCDN, NCLN, NCMAP, NDRG1, NDUFA1, NDUFA13, NDUFA8, NDUFAB1, NDUFB2, NDUFB8, NDUFB9, NECAP2, NEDD8,
NEK6, NFATC1, NFIX, NFKBIA, NHERF1, NIBAN2, NKAIN1, NKPD1, NLRP2B, NME2, NOP10, NOTCH3, NPAS3, NPEPPS, NPIPA2, NPIPB11, NPIPB5, NPLOC4, NQO1, NR2C2AP, NRGN, NSDHL, NT5DC1, NT5DC2, NUDT15,
NUDT16L1, NUDT22, NUFIP2, NUMA1, NUP37, NUP62, OAZ2, OCIAD1, OGA, OSTC, OXA1L, OXLD1, PABPC1, PACS1, PAF1, PAICS, PCDH9, PCLAF, PCSK1N, PDCD6, PDCD7, PDCL, PDIA4, PDK2, PDPK1,
PEBP1, PEF1, PELP1, PEPD, PEX10, PEX13, PEX2, PEX5, PFN1, PGAP3, PHACTR4, PHB1, PHC2, PHF11, PHF20L1, PHKG2, PHLDB1, PI4K2A, PIAS4, PICALM, PIGL, PIGQ, PIK3C2A, PIM3, PINK1,
PLEC, PLEKHA5, PLEKHG5, PLEKHH3, PLEKHO2, PLXNB3, PMEL, PMS2, PNISR, PNMA6A, PODXL, POLDIP2, POLH, POLR1B, POLR1G, POLR2A, POTEF, PPA1, PPARA, PPARD, PPIB, PPL, PPM1L, PPME1, PPP1R12A,
PPP1R13L, PPP1R37, PPP1R3F, PPP1R8, PPP1R9B, PPP2R3B, PPP2R5C, PPP4C, PPP4R1, PPP4R3A, PPTC7, PQBP1, PRG2, PRIM1, PRIM2, PRKAB1, PRKAR1A, PRKCZ, PRKDC, PRNP, PROSER1, PRPF8, PSMA3, PSMB10, PSMB2,
PSMB5, PSMB6, PSMB7, PSMC5, PSMD3, PSME3, PSMG2, PSPC1, PTGES3, PTK2, PTMS, PTP4A2, PTPN3, PTPRA, PTPRS, PTPRU, PUM1, PUM2, PXDN, PYGL, PYM1, R3HCC1, RAB12, RAB2B, RAB32,
RAB35, RAB3IP, RAB5B, RABGAP1, RAI1, RAI2, RALA, RANBP9, RAPGEFL1, RARG, RB1, RBIS, RBM14-RBM4, RBM15B, RBM18, RBM23, RBM3, RBM39, RBM5, RBMX, RBP7, RC3H2, RCAN3, RCC1, REEP4,
RELB, REPIN1, REPS1, RERE, REXO1, RGCC, RHEB, RHOT2, RILPL2, RMC1, RMND1, RMP64, RNASE3, RNASEH2A, RNF10, RNF138, RNF139, RNF157, RNF167, RNF19B, RNF4, RPL13A, RPL15, RPL17-C18orf32, RPL18A,
RPL19, RPL23A, RPL26, RPL27, RPL28, RPL29, RPL3, RPL35, RPL36, RPL36A, RPL37A, RPL41, RPL7, RPL7A, RPL8, RPP25, RPRD1B, RPS10-NUDT3, RPS12, RPS15A, RPS16, RPS18, RPS19, RPS20, RPS26,
RPS29, RPS6KA1, RPS6KA3, RPS6KB1, RPSA, RRP12, RRP7A, RSL24D1, RTCB, RTL10, RTL8A, RTN2, S100PBP, SAAL1, SACK1F, SACK1H, SAFB, SAFB2, SAMD12, SAMD4A, SAMD4B, SAMM50, SAR1A, SART3, SCAF1,
SCAI, SCAMP5, SCARB1, SCFD1, SCO1, SDC1, SDC2, SDC3, SELENOO, SEM1, SEMA3C, SENP3, SEPTIN9, SERINC2, SERPINA10, SESN2, SET, SETD1A, SETDB2, SEZ6L2, SF3B5, SFPQ, SFTPA2, SGCE, SGO1,
SH2B2, SHANK2, SHQ1, SLC19A1, SLC23A1, SLC25A1, SLC25A19, SLC25A37, SLC25A39, SLC25A40, SLC25A5, SLC25A6, SLC33A1, SLC35A2, SLC35B1, SLC35E1, SLC37A4, SLC39A14, SLC39A6, SLC44A1, SLC46A1, SLC52A2, SLC67A1, SLC9A1, SLIT2,
SLPI, SLX9, SMAD6, SMARCA4, SMARCAL1, SMARCD2, SMARCE1, SMC1A, SMIM1, SMIM12, SMIM44, SMPDL3B, SMUG1, SMURF2, SNAPC2, SNRNP40, SNRPC, SORBS3, SOX4, SPATA20, SPDEF, SPG21, SPIRE1, SPOP, SPTAN1,
SPTLC2, SPTSSA, SQLE, SRP68, SRRM1, SRRM2, SRSF1, SRSF2, SRSF4, SSU72, ST14, STAP2, STARD3, STAT6, STK17B, STK40, STOM, STT3B, STUB1, SUCLG2, SUDS3, SUGP2, SULF1, SUMF1, SUMO2,
SUPT20H, SUPT6H, SURF1, SURF4, SYAP1, SYCP2, SYF2, SYNGR2, SYNM, TADA3, TAF12, TAF4, TANC2, TBCB, TBCD, TBP, TBX2, TEAD3, TEDC1, TEF, TEX2, TEX30, TFAP2E, THAP12, THAP5,
THEM6, THOP1, THRAP3, THSD4, THUMPD3, TIMM17B, TIMM8A, TIMM9, TLE5, TLE6, TLK2, TLNRD1, TMC4, TMC6, TMED9, TMEM127, TMEM140, TMEM147, TMEM160, TMEM200B, TMEM234, TMEM238, TMEM240, TMEM268, TMEM33,
TMEM35B, TMEM39B, TMEM54, TMEM60, TMEM70, TNFAIP1, TNFRSF25, TNPO2, TOB1, TOB2, TOMM70, TOP1MT, TOP2A, TOP2B, TP53I13, TP73, TPM1, TPT1, TRABD, TRAF4, TRAP1, TRAPPC1, TRAPPC3, TRAPPC6A, TRAPPC8,
TRIAP1, TRIB1, TRIM28, TRIM62, TRIM8, TRIQK, TRNAU1AP, TRPC4AP, TRUB2, TSHZ1, TSPYL1, TSPYL5, TSSK6, TTLL11, TUFM, TUSC2, TWSG1, TXLNA, TXN2, TXNDC9, UBA1, UBA52, UBALD2, UBB, UBE2G1,
UBE2G2, UBE2H, UBE2O, UBE2S, UBE2Z, UBL4A, UBN1, UBTF, UBXN11, UBXN2B, UBXN4, UFM1, UHRF1, ULBP2, ULK3, UNC119, UNK, UPK3B, UQCR11, URM1, USF2, USP22, USP27X, UTS2, VAMP3,
VAPA, VARS1, VASP, VAX2, VBP1, VEGFB, VEZF1, VMP1, VPS28, VSIG10, VWA8, WASHC1, WBP2, WDHD1, WDR1, WDR11, WDR13, WDTC1, WHAMM, WIPI1, WTIP, WWC3, XKR8, XPOT, XRCC5,
YARS1, YBX3, YES1, YIPF3, YJU2B, YTHDF2, YWHAB, YWHAQ, YWHAZ, ZACN, ZBED1, ZBTB2, ZBTB26, ZBTB42, ZBTB6, ZBTB7A, ZC3H12A, ZC3H13, ZC3H18, ZC3H3, ZC3H7B, ZCCHC17, ZDHHC12, ZFAND3, ZFP36L1,
ZHX2, ZIC3, ZMYM1, ZMYM4, ZMYM6, ZNF107, ZNF146, ZNF185, ZNF24, ZNF3, ZNF362, ZNF394, ZNF397, ZNF440, ZNF526, ZNF544, ZNF554, ZNF566, ZNF57, ZNF609, ZNF627, ZNF696, ZNF700, ZNF740, ZNF746,
ZNF75D, ZNF786, ZNF787, ZNF791, ZNF799, ZNF823, ZNF865, ZSCAN20, ZSCAN21

Down-regulated or lower (897):
MIX23, PWP2, AP2S1, C1orf174, ABHD2, ARAF, WNT4, EAF1, TMEM259, FDX1, TMEM106B, MSI1, RAB5IF, TRMU, NUBP2, LZIC, IFNGR2, BASP1, CDK8, HSPA8, RRP1B, ENOPH1, DNPEP, OGDH, HMGB1,
IRF3, SERPINA2, GK5, MRPL19, TUBA1A, ARCN1, TCEA3, TMEM106C, TBC1D14, NUCKS1, CCT4, EIF4G2, TRIP12, ANAPC1, PPP1R11, HERC3, TGFBRAP1, PGAP6, MORC4, ZNF292, DEPTOR, HDHD5, HNRNPR, ORC3, ZNF106,
TNRC18, GPC4, ANP32A, SP3, PRPF4, ARHGEF26, MICOS10, CCNA2, DRAP1, REXO2, UBE2R2, ATG16L1, GCAT, ALG3, ARTN, ZNF664, MRTO4, MBNL3, DUSP2, MYADM, OVOL1, STX5, C19orf53, RNF103, TRPM4,
USP35, CYB561A3, CORO1B, IPO7, TMEM50B, GPN2, WDR76, KRT81, POP7, ACTL8, VPS16, UCHL3, CSNK2A2, PGPEP1, FAAP20, VPS37C, RPS14, NDUFS8, PRKAR2A, ETS2, PSMF1, IARS2, BAG5, CLN5, H2AZ1,
TANGO2, LDOC1, NDUFB10, EBAG9, FARP1, EIF2AK3, GLRX3, SLCO3A1, ATF6B, STK24, FANCI, MEPCE, KCMF1, B4GALT4, HAUS7, PADI3, ARVCF, TMBIM6, SERP1, PERM1, SULT2B1, ATP5MC2, PRKRA, BIRC6, TUT1,
HSPA1A, HIPK3, TBCK, TTPAL, EMC9, STAU1, MEN1, DNAJC11, RBM45, ANTXR1, CCNK, ATP5F1E, CD9, PGAM4, UBE2J2, AKT1S1, FAM149B1, F12, SARNP, MKI67, BPNT1, SACS, PNMA1, EIF6, TTYH3,
IMP4, FBXO28, MECP2, MLPH, ZBTB11, DPP3, FASTKD4, NUP50, ZNF711, CAND1, SDHB, SNX15, PPP1R18, PLOD1, MEMO1, HNRNPF, KAT14, UBE4A, GRINA, EIF2B1, TAB1, ESR1, UBE2F, ARHGAP45, CHURC1,
BMPR1B, POLR1D, PER3, IBTK, STEAP3, NCOR2, ETNK1, RPN1, PDIA6, GOLGA4, EHD1, LRFN3, PCMTD1, EPRS1, CAPRIN1, EIF3B, MAX, CHCHD1, OSBPL6, IRS1, TEAD2, IFT54, AURKA, ARHGAP35, ZNF217,
ATP6V0A2, S100A9, DDX18, TP53BP2, CWC15, LRRC45, TPCN2, ELMOD3, PRR13, MORF4L2, MIS18BP1, ARL5A, DOK7, MARVELD2, SRXN1, AURKAIP1, ACOD1, CTNNA1, COX15, VPS26B, MYO5C, HIKESHI, WDR33, OSBPL2, HMGCL,
ZNF593OS, MAPRE1, PRRT3, SOX12, KMT5C, GID8, MZT2B, EMP2, PCYT1A, SAP130, ADAM9, UGGT2, SCAF11, STX16, PGRMC1, MAPK8IP1, UBE2I, ATG7, B3GALNT1, CTSD, DDI2, MTARC1, BID, RNASE7, RTN4R,
ADCY1, SSRP1, NDUFV1, FBXO42, MAP3K6, PCNP, CHPT1, UNC13B, ZNF83, MSH6, SMPD4, LOC102724023, CDV3, PURA, PTMA, NME4, DCAF7, CLIP1, ACVR2A, B3GALT6, TTC27, ACKR3, SPECC1L, NGRN, LMNB1,
PPP2R1A, POLR3H, ITGAV, TAF6, BAG6, VPS33B, EIF2AK2, SLC2A4RG, TCTN2, RBAK-RBAKDN, WASF2, RANBP2, PRC1, PPP3CA, CCDC25, TRAF7, DGCR8, CERK, CCT7, SLC39A7, CENPB, PLS1, PNN, MAGED2, TAF11,
CLASP2, B2M, CYP2R1, CNNM3, ZCCHC2, LCA5L, UNKL, DNAJB11, HPS1, NKAPD1, SNRNP200, GDF15, SLC6A6, STMN3, C1GALT1, SNX5, FAHD1, GIPC1, PNPT1, PPIA, TFR2, DIAPH1, NT5C3A, IQCE, CNBP,
GPAA1, GALNT14, E2F2, SPATS2, SRSF5, MAP3K13, USP25, ZNF611, DPEP2, KYNU, CNN2, POLR2E, CD164L2, METRN, TFRC, FBXO11, MOSPD3, SENP6, ARID5A, TRIM27, RPS17, NR1H2, NPRL3, RPS11, POLR2G,
TUBA1B, GTF3C1, RPL27A, FADS2, RAB17, NONO, RIOX1, USP18, SAP18, FTH1, LTBP1, FEZ2, U2AF2, EIF2AK1, CDCA4, GOLPH3, SH3D19, MDH2, MYCBP2, ISG15, HS6ST3, STYXL1, CCZ1B, VPS51, RER1,
BDH1, TACC1, SAMD1, PUS7L, UQCC4, ZNF324, CDK4, IDH3A, ATP6V1E1, PARN, CDC25B, TFG, TMEM41A, LRRFIP1, KLHL7, ZNF584, ASB1, ZNF480, ASXL1, STARD10, AZIN1, MICOS10-NBL1, EOLA1, PDLIM1, SCLY,
NPEPL1, HAUS2, LRRFIP2, SLC35H1, CD59, ARSD, NUAK1, HGS, GAPDH, RPS24, AGAP3, RAP1GDS1, DIDO1, EIF3CL, SLC7A1, KCTD21, CEBPZ, TOMM22, FRA10AC1, SLC35G1, NBPF3, TRMT61A, ZFAND5, BRD1, TXNL4A,
DGCR6L, LAMP1, SND1, MACROH2A1, DIPK2A, HSPA9, RGPD6, CXXC5, LGALS3BP, MMP23B, FKBP3, DEAF1, PTPN18, MEX3D, RCC2, COPS7A, MAN2A2, DDX24, RSL1D1, PRR12, TPGS2, ATP1A3, KCTD12, SART1, ROCK2,
LMAN1, MMAB, BSG, RBM38, RCAN2, ZNF701, SLC30A1, CEBPB, RCOR3, RAB7A, PABIR2, ZDHHC8, PCBP1, TACR1, PBK, HAGH, DHDDS, EPCAM, IFNAR1, LRIF1, ARL6IP4, RTF2, LARP4B, RPIA, SLC25A12,
E2F1, STIMATE-MUSTN1, CAMKK2, RFT1, IL17RE, ISCU, AHSA1, TSPAN9, ARFGEF2, NR0B2, ZNF385A, ZFYVE27, IL17RA, GNPTG, PRDM16, STARD7, CRIM1, VCPKMT, MTCH2, TMPRSS13, B3GAT3, CAPN15, TSR3, ZKSCAN1, HINT1,
GMPS, TBC1D17, TKFC, NMD3, NAMPT, ATP2A2, NEDD1, KIF4A, RARS1, AKAP11, OLA1, ZNF761, GRHL2, PPP1CA, TMX1, RCE1, WRAP73, DDX39B, MORF4L1, PKM, MED25, PEX26, PSMG1, SREK1, PTPN1,
SLC27A2, NDUFA10, RNASEH2A, FBXO46, CBX2, NCOA3, USP39, BRAT1, TNFRSF1A, ZC3H14, CHFR, COA4, DHX37, UQCC3, AP2M1, SCYL2, EHD3, MAP1S, KIF11, TRIM13, RPS2, SLC25A36, SYT7, MFN2, KDM1A,
E2F7, LYPLA2, CEP85, CENPF, VGLL4, EML4, RPS6KB2, RDX, EIF4G1, SEC16A, IFNAR2, H2AZ2, XPO6, KRT80, PIH1D1, ADNP, BST2, SH3BP2, ETF1, MTMR12, LRCH4, DNAL1, EIF4A2, LRP5, EI24,
HGH1, CCDC138, PPP3R1, MAP3K2, RSL24D1, UTP20, FANCM, PFN2, EPHX2, SAMD11, ARIH2, HSPB1, JOSD1, ALG8, PSMD10, PPWD1, KIF3B, TAPBP, DOCK1, WNT7B, DDB1, HCN2, SYT12, AGAP1, SLC35A1,
PRXL2B, RHOD, CERS6, COPS9, DLAT, PFKFB3, HOOK2, TALDO1, HPCAL1, SH3BP5, ATF5, SOWAHC, HSPH1, POLD1, ZFTRAF1, SIAH2, TMEM209, HADHA, ZBTB1, TRIB3, CCND1, PRPF40A, UQCRC1, BTAF1, PSMA4,
RBM15, RNASEH2B, VDAC2, TMEM41B, MED21, FANCG, ANAPC5, SULF2, GORASP2, UBR3, DDX10, UBR4, DIABLO, LONRF2, RPS4X, ZFR, ATP5MG, ANAPC11, LRIG1, CALM3, GTF2H3, SYNGR1, PRMT2IP, DTYMK, SYTL1,
CAMK2G, RTL8C, SDHAF1, SSB, SBNO2, ECI1, VDAC1, FTL, MIIP, XBP1, CCDC85C, ZC3H4, KRT8, CCNI, SLC61A1, THADA, USPL1, VPS13D, CEP104, PTPN14, PPHLN1, EP400, ZMIZ2, NOC2L, GALNT6,
MAGT1, NT5DC3, NDFIP1, MARS2, PTS, DHRS4, NECTIN1, TMEM131, INPPL1, SFMBT1, DSCC1, UBL3, NDUFA3, SLC25A3, KPNA1, PRDX2, SEC61A1, MCM8, RPL31, CLASP1, ARFGAP2, TMEM263, ABCB9, RPUSD3, KDELR2,
U2SURP, SNX17, HCFC1, SKIC8, ALKBH6, KDM2A, SELENOT, OGFR, NOL4L, PPP6R1, ZNF766, KLHL21, EPHB4, POLR2D, PSMD1, HLA-C, PARD6B, PKP4, ABCE1, TM7SF3, CCT6A, GABRD, PCOLCE2, ATXN7, PMEPA1,
AVL9, SON, DICER1, PRDM2, ITM2C, NMNAT1, GPATCH3, FADD, SHB, HSPBP1, CHPF, BCL2L13, PTEN, ZNF580, SETD3, PSMC3, IL17RC, NUMB, PITHD1, PRDM15, ANKS1A, TBC1D16, TSPAN31, HPRT1, ZDHHC5,
EHD4, FCN3, PES1, PRPF39, GDF11, ANKHD1, RBM25, PYCR1, DFFB, SMIM10L1, HMGB3, SLC25A51, LIN54, ZDHHC20, POLR1B, CRTC3, SHKBP1, GPS1, SRSF7, ZNF514, SNAI1, GANAB, RPLP2, NUDT8, PLCG1,
RTEL1, MRPS30, SERINC3, ADRM1, MPG, VPS72, RPS6KC1, POLGARF, IL10RB, SCD, CAMK2N2, TACC3, ANKRD12, TMEM201, TAF10, GNB2, LITAF, MBNL1, TOMM7, SMARCD1, CCNJ, FAM110A, RPN2, PDCD6IP, RAB15,
LACC1, AIMP1, PMM2, ENO1, PDCL3, GADD45B, ALDH3B2, FKBP1A, CDK17, IDH2, SSR4, PUS7, TIMM8B, CD99L2, PHF6, CREBL2, CWF19L1, TRMT10C, SRSF8, MTERF4, CIZ1, BAIAP2, RACK1, UBAP2, VPS18,
MICU2, ROCK1, CYCS, EMC3, SEC13, MUSK, ZNF12, TRNT1, SMYD2, LUC7L, ACAP3, SNW1, MIER2, RNF223, AGTRAP, MDM2, GFPT1, HNRNPC, SDHD, MRPL30, UBE2D2, CTNNBIP1, PTPN23, CASKIN2, EMC1,
SLC25A21, RPL22L1, POC1B, USP34, CRTAP, TMEM222, EEF1G, TMEM258, PXMP2, OXSR1, PHF14, MSX2, CDC23, VAPB, APEX1, SH3BP4, RAN, SRMS, CHCHD10, KIFC2, KDELR1, HNRNPLL, CRELD1, PLEKHM2, MYD88,
LETM1, ATP1B3, GNAS, ZNF324B, HAPSTR1, SOS2, RAP1B, AGO2, IREB2, TMPO, GPR3, CASP9, IRAK4, CD44, CDC42EP2, LTBP4, GORASP1, WDR48, CDC42, PTP4A1, UBXN1, SCYL1

Study: GSE190384, GSE190386
